Organism: Homo sapiens
Source: DSigDB
Evidence: expression signature from Connectivity Map microarrays

Down in PC3 cells (4):
FNIP1, RAPGEF6, SSR3, TRMT2B

Up in PC3 cells (1):
AP1S1

Compound: bretylium tosilate
